LJP005 MCF7 24H-PD-0325901-0.12
Homo sapiens, Enrichr library LINCS L1000 Chem Pert

Set type: genes differentially expressed after treatment with a drug or compound
Resource: https://clue.io/

Up-regulated or higher (25):
TSPAN7, NEDD9, LAMA3, HEY1, DES, VGLL4, MAOA, NDRG1, AMIGO2, TBX3, SNX10, CA12, MINDY1, HS3ST1, ACTG2, SELENBP1, DDX3Y, MMP7, CHPT1, CLEC2B, FCGBP, CHI3L2, TMT1A, RARRES1, MAP2K6

Down-regulated or lower (23):
SLC1A4 CTNND1 EIF5A CCND1 UCHL1 FGB SCGB1D2 RND3 BRCA1 COMP ST3GAL5 TUBB2A DUSP4 ITGBL1 ITGB5 EGR1 H4C3 IL7R INA GLIPR1 ARMCX1 FST TUBA4A
